Gemcitabine_SW 900
Homo sapiens, Harmonizome dataset Tahoe Therapeutics Tahoe 100M Perturbation Atlas

Gemcitabine perturbation in SW 900 cell line (Tahoe Therapeutics)

Set type: drug perturbation
Association: gene-drug perturbation associations by differential expression of gene following drug perturbation
Measurement: gene expression by RNA-seq

Increased expression (100):
- STC2 (stanniocalcin 2)
- HSP90B1 (heat shock protein 90 beta family member 1)
- EXT1 (exostosin glycosyltransferase 1)
- ZSWIM6 (zinc finger SWIM-type containing 6)
- HIPK2 (homeodomain interacting protein kinase 2)
- EREG (epiregulin)
- TIPARP (TCDD inducible poly(ADP-ribose) polymerase)
- NR3C1 (nuclear receptor subfamily 3 group C member 1)
- ABL2 (ABL proto-oncogene 2, non-receptor tyrosine kinase)
- AHRR (aryl hydrocarbon receptor repressor)
- HIVEP2 (HIVEP zinc finger 2)
- ARIH1 (ariadne RBR E3 ubiquitin protein ligase 1)
- GFPT1 (glutamine--fructose-6-phosphate transaminase 1)
- TXNRD1 (thioredoxin reductase 1)
- CRIM1 (cysteine rich transmembrane BMP regulator 1)
- SOS1 (SOS Ras/Rac guanine nucleotide exchange factor 1)
- HSP90AA1 (heat shock protein 90 alpha family class A member 1)
- MB21D2 (Mab-21 domain containing 2)
- AKAP9 (A-kinase anchoring protein 9)
- GPATCH2L (G-patch domain containing 2 like)
- MYOF (myoferlin)
- CALR (calreticulin)
- APLP2 (amyloid beta precursor like protein 2)
- JARID2 (jumonji and AT-rich interaction domain containing 2)
- TXNIP (thioredoxin interacting protein)
- SEMA4A (semaphorin 4A)
- PPP1R15A (protein phosphatase 1 regulatory subunit 15A)
- SMAD3 (SMAD family member 3)
- SFTPA2 (surfactant protein A2)
- FBN1 (fibrillin 1)
- B2M (beta-2-microglobulin)
- SLC7A11 (solute carrier family 7 member 11)
- FAT1 (FAT atypical cadherin 1)
- SIPA1L2 (signal induced proliferation associated 1 like 2)
- HSPA9 (heat shock protein family A (Hsp70) member 9)
- ARHGAP35 (Rho GTPase activating protein 35)
- ZCCHC7 (zinc finger CCHC-type containing 7)
- TMEM156 (transmembrane protein 156)
- RASAL2 (RAS protein activator like 2)
- ATF6 (activating transcription factor 6)
- WNK1 (WNK lysine deficient protein kinase 1)
- AEBP2 (AE binding protein 2)
- ATP2B1 (ATPase plasma membrane Ca2+ transporting 1)
- NFATC2 (nuclear factor of activated T cells 2)
- TBC1D8 (TBC1 domain family member 8)
- PDIA4 (protein disulfide isomerase family A member 4)
- FOS (Fos proto-oncogene, AP-1 transcription factor subunit)
- HERC4 (HECT and RLD domain containing E3 ubiquitin protein ligase 4)
- RPS25 (ribosomal protein S25)
- CD109 (CD109 molecule)
- CXCL8 (C-X-C motif chemokine ligand 8)
- ZC3H12C (zinc finger CCCH-type containing 12C)
- HYOU1 (hypoxia up-regulated 1)
- CTNNA1 (catenin alpha 1)
- CCSER1 (coiled-coil serine rich protein 1)
- RPS16 (ribosomal protein S16)
- DENND5B (DENN domain containing 5B)
- AREG (amphiregulin)
- HS6ST3 (heparan sulfate 6-O-sulfotransferase 3)
- EEF2 (eukaryotic translation elongation factor 2)
- AGO2 (argonaute RISC catalytic component 2)
- SGMS2 (sphingomyelin synthase 2)
- FOSB (FosB proto-oncogene, AP-1 transcription factor subunit)
- ZNF638 (zinc finger protein 638)
- IL6ST (interleukin 6 cytokine family signal transducer)
- RFX2 (regulatory factor X2)
- CYP1B1 (cytochrome P450 family 1 subfamily B member 1)
- GALNT2 (polypeptide N-acetylgalactosaminyltransferase 2)
- AGPAT4 (1-acylglycerol-3-phosphate O-acyltransferase 4)
- MCL1 (MCL1 apoptosis regulator, BCL2 family member)
- AHI1 (Abelson helper integration site 1)
- PDIA3 (protein disulfide isomerase family A member 3)
- SIK3 (SIK family kinase 3)
- BRD2 (bromodomain containing 2)
- HSPH1 (heat shock protein family H (Hsp110) member 1)
- ABLIM1 (actin binding LIM protein 1)
- RPS23 (ribosomal protein S23)
- DSTN (destrin, actin depolymerizing factor)
- BICD1 (BICD cargo adaptor 1)
- SQSTM1 (sequestosome 1)
- PSD3 (pleckstrin and Sec7 domain containing 3)
- ANKRD17 (ankyrin repeat domain 17)
- DYRK3 (dual specificity tyrosine phosphorylation regulated kinase 3)
- SERTAD2 (SERTA domain containing 2)
- FBXW7 (F-box and WD repeat domain containing 7)
- MED13 (mediator complex subunit 13)
- PLA2G4A (phospholipase A2 group IVA)
- GPHN (gephyrin)
- NALF1 (NALCN channel auxiliary factor 1)
- FAF1 (Fas associated factor 1)
- SAMD4A (sterile alpha motif domain containing 4A)
- RBPMS (RNA binding protein, mRNA processing factor)
- PDLIM5 (PDZ and LIM domain 5)
- CAMK1D (calcium/calmodulin dependent protein kinase ID)
- LPP (LIM domain containing preferred translocation partner in lipoma)
- HSPA8 (heat shock protein family A (Hsp70) member 8)
- SIRT1 (sirtuin 1)
- EMP1 (epithelial membrane protein 1)
- EXOC6B (exocyst complex component 6B)
- CLIP2 (CAP-Gly domain containing linker protein 2)

Decreased expression (100):
- FN1 (fibronectin 1)
- PTMA (prothymosin alpha)
- TMSB10 (thymosin beta 10)
- NAMPT (nicotinamide phosphoribosyltransferase)
- NDRG1 (N-myc downstream regulated 1)
- ITGA1 (integrin subunit alpha 1)
- HMGA2 (high mobility group AT-hook 2)
- ERO1A (endoplasmic reticulum oxidoreductase 1 alpha)
- GBE1 (1,4-alpha-glucan branching enzyme 1)
- NRG1 (neuregulin 1)
- HIF1A (hypoxia inducible factor 1 subunit alpha)
- ITGA2 (integrin subunit alpha 2)
- GLIS3 (GLIS family zinc finger 3)
- RBPJ (recombination signal binding protein for immunoglobulin kappa J region)
- MT2A (metallothionein 2A)
- OSMR (oncostatin M receptor)
- ASPH (aspartate beta-hydroxylase)
- S100A6 (S100 calcium binding protein A6)
- IFI27 (interferon alpha inducible protein 27)
- TMSB4X (thymosin beta 4 X-linked)
- ZNF292 (zinc finger protein 292)
- MCTP2 (multiple C2 and transmembrane domain containing 2)
- CENPF (centromere protein F)
- ATP1B1 (ATPase Na+/K+ transporting subunit beta 1)
- H1-0 (H1.0 linker histone)
- ZMYND8 (zinc finger MYND-type containing 8)
- ACTN4 (actinin alpha 4)
- ABCA1 (ATP binding cassette subfamily A member 1)
- PGK1 (phosphoglycerate kinase 1)
- NRP1 (neuropilin 1)
- FNBP1 (formin binding protein 1)
- DCBLD2 (discoidin, CUB and LCCL domain containing 2)
- TFPI (tissue factor pathway inhibitor)
- MKI67 (marker of proliferation Ki-67)
- MARCHF6 (membrane associated ring-CH-type finger 6)
- SOX4 (SRY-box transcription factor 4)
- SMOX (spermine oxidase)
- ETV1 (ETS variant transcription factor 1)
- SLC5A3 (solute carrier family 5 member 3)
- CD44 (CD44 molecule (IN blood group))
- HLA-B (major histocompatibility complex, class I, B)
- PRELID2 (PRELI domain containing 2)
- FAM20C (FAM20C golgi associated secretory pathway kinase)
- SCD (stearoyl-CoA desaturase)
- SLC25A37 (solute carrier family 25 member 37)
- B4GALT5 (beta-1,4-galactosyltransferase 5)
- NAP1L1 (nucleosome assembly protein 1 like 1)
- PTK2 (protein tyrosine kinase 2)
- FTH1 (ferritin heavy chain 1)
- ARL6IP1 (ARL6 interacting reticulophagy regulator 1)
- RPS27A (ribosomal protein S27a)
- RICTOR (RPTOR independent companion of MTOR complex 2)
- GNAS (GNAS complex locus)
- MRPS6 (mitochondrial ribosomal protein S6)
- PELO (pelota mRNA surveillance and ribosome rescue factor)
- ELL2 (elongation factor for RNA polymerase II 2)
- ASPM (assembly factor for spindle microtubules)
- WSB1 (WD repeat and SOCS box containing 1)
- OGA (O-GlcNAcase)
- IRAK3 (interleukin 1 receptor associated kinase 3)
- TMEM165 (transmembrane protein 165)
- PLIN2 (perilipin 2)
- TGFA (transforming growth factor alpha)
- RPS21 (ribosomal protein S21)
- FAM13A (family with sequence similarity 13 member A)
- PTPN12 (protein tyrosine phosphatase non-receptor type 12)
- HILPDA (hypoxia inducible lipid droplet associated)
- ZMYM2 (zinc finger MYM-type containing 2)
- AHNAK (AHNAK nucleoprotein)
- GPCPD1 (glycerophosphocholine phosphodiesterase 1)
- BASP1 (brain abundant membrane attached signal protein 1)
- PLOD2 (procollagen-lysine,2-oxoglutarate 5-dioxygenase 2)
- IFI16 (interferon gamma inducible protein 16)
- ZNF217 (zinc finger protein 217)
- P4HA2 (prolyl 4-hydroxylase subunit alpha 2)
- HNRNPU (heterogeneous nuclear ribonucleoprotein U)
- MAP4K4 (mitogen-activated protein kinase kinase kinase kinase 4)
- VIM (vimentin)
- FOXP1 (forkhead box P1)
- GAPDH (glyceraldehyde-3-phosphate dehydrogenase)
- EFNA5 (ephrin A5)
- EPS8 (EGFR pathway substrate 8, signaling adaptor)
- WDR45B (WD repeat domain 45B)
- RBM39 (RNA binding motif protein 39)
- VCL (vinculin)
- TENT5A (terminal nucleotidyltransferase 5A)
- NPEPPS (aminopeptidase puromycin sensitive)
- TOP2A (DNA topoisomerase II alpha)
- ANLN (anillin, actin binding protein)
- TANC2 (tetratricopeptide repeat, ankyrin repeat and coiled-coil containing 2)
- TRIO (trio Rho guanine nucleotide exchange factor)
- RAD21 (RAD21 cohesin complex component)
- INSIG2 (insulin induced gene 2)
- RNF145 (ring finger protein 145)
- TM4SF1 (transmembrane 4 L six family member 1)
- LOX (lysyl oxidase)
- RTN4 (reticulon 4)
- SYT1 (synaptotagmin 1)
- PTGS2 (prostaglandin-endoperoxide synthase 2)
- CENPE (centromere protein E)
